Gene set: Rbp2 deficiency mouse GSE6945 sample 89
Species: Mus musculus
Database: Enrichr library Gene Perturbations from GEO
Study: GSE6945
Set type: genes differentially expressed after knockdown, knockout, mutation or overexpression of the named gene
Resource: http://www.ncbi.nlm.nih.gov/geo/

Up-regulated or higher (407):
Lgals3, Higd2a, Phf5a, Rps4l, Gm2223, Psmd6, Cd44, Rbm7, Tmem176b, Cxcl12, Psmd14, Gas2, Tmem50a, Spry2, Rars1, Ccdc142, M6pr, Ywhaq, Rps29, LOC100045866, Txndc17, Vdac2, B2m, Cox6b1, Timm17a,
Psma6, Atp6v0d1, Rps3, Serinc1, Snrpa, LOC100045848, Phldb2, Gm3150, Atp5pd, Septin7, Sem1, Tomm22, Eif1, Dennd5a, Gm19579, Pomp, Saraf, Mtpn, Sumo1, Gpx8, Timp1, Yipf5, Srp14, Rrm2, Ywhaz,
Ilk, Dynlt1a, Prpf8, Rpl17-ps9, Nudcd2, Ei24, Arf4, Chsy1, Pdap1, Gm5805, Rpl22, Basp1, Fcf1, Amotl2, Cox6a1, Ppp2ca, Gm7334, Gm10335, Etfa, Eif2s3x, Flna, Pdcd5, Pkm, Rac1, Skp1,
Spcs3, Naa20, Ereg, Gsn, Cited2, Tubb6, Rpl27, Vapa, Pdcl3, Prdx1, Morf4l1, Rtn4, Fkbp9, Rbbp7, Cd109, Tmed2, Ccdc80, Rab7, Snx24, Rpl23a, Ptgs2, Plac8, Arhgdib, Smim15, Csnk2b,
Sap18b, Snx17, Tor1aip2, Arl5a, Psmc3, Oaz1, Ccng1, Tpp1, Cox6c, Tmbim6, Mrfap1, Fbxw11, Gm5526, Fscn1, Akap12, Mdm2, Bud31, Nsun2, Dynlrb1, Rpl37rt, Rpl14-ps1, Cwc15, Tgif1, Dstn, Ost4,
Gm12191, Uqcrh, Ifitm3, Abhd4, Get3, Adam9, Id3, S100a10, Tfpi, Tax1bp3, Rnase4, Ddx39a, Mtm1, Psmb7, Paics, Dctn6, Tomm20, Tmco1, Cep20, Lce1h, GM20253, Calr, Hnrnph2, Fh1, Mbnl1,
Fabp5, Snx2, LOC630855, Eif6, Skic8, Eef1b2, Glmp, Rab5a, GM3601, Rbbp4, Gm10269, Cdc42ep3, Gja1, Itm2a, Plaur, Hnrnpk, Acot9, H2az1, Mybbp1a, Fermt2, Tmem123, Chmp1b, Gm10268, Morf4l2, Gm7536,
Rnf4, Pcbp2, Degs1, Gdi2, Cst3, Thbs1, Ppp1cb, Dynlt3, Ptn, Fam120a, Magoh, Cdkn1a, Vasp, Nme1, Fkbp10, Eif3g, Dynll1, Cnn1, Actn4, Gsto1, Eif3k, Rps26, Myh9, Nedd4, GM19420,
Ptp4a2, Ube2n, Laptm4b, C1qtnf3, Atp6v0c, Prss23, Ddx3x, Cd24a, Zfp36l1, Acta1, Ndufa1, Api5, Vcl, Errfi1, Arl1, Tnfrsf11b, Rps7, H2bc4, Chchd2, Ier3, Snrpd2, Elob, Psmb4, Tmed7, 9530068E07Rik,
Rad21, Nptn, Acot10, Anxa1, Ran, Sdhb, Rap1b, Myadm, Eif3e, Clta, Cct6a, Rpl18, S100a4, Rxylt1, Supt4b, Cope, Erh, 2310022B05Rik, Gfus, Abraxas2, Glrx3, Cnih1, Rps25, Zfp991, Hmgn2-ps1,
Serpine2, Manf, Sh3bgrl, Rspo2, Vasn, Clint1, Pfn1, Tbca, Snrpe, F3, Marcks, Grpel1, Morf4l1-ps1, Hmga2, Prelid1, Mapk1ip1l, Cap1, Cstb, Wdr1, Ctsd, Pls3, Pabpc1, Cox5a, Dlk1, Rab6a,
Cdc123, Dazap2, Fkbp1a, Ndufa2, Pgrmc1, Tfdp1, Ppp4c, Ciao2a, Eif3f, Mdh2, Gm10221, Actr3, Rpl36a, Rpl36al, Gpx1, Mtap, Gm16409, Mgp, Ghitm, Gm13363, Ndn, Pfdn1, Actg2, Pla2g4a, Lamp1, Ugdh,
Cers2, Nrp1, S100a6, Maged1, Ftl1, Emc2, Btg1, Alcam, Ubald2, Rplp0, Tuba1a, Rps3a1, Cavin2, Csrp1, Eif5a, Pebp1, Nbdy, Hspa8, Ccnyl1, Ywhae, Serpine1, Abcg2, Rps21, Akr1a1, Hnrnpa2b1,
H1f2, Fam91a1, Penk, Kctd5, Anxa5, Ube2e1, Tomm6, Tll1, Psmd8, Spcs1, Cox4i1, Filip1l, Cfl1, Actn1, Taf9-ps, Mak16, Psmc2, Vim, Myl9, Ssr2, Myl12a, Eif4g2, Rpl13a, Gnb2, Nid1,
Lum, Snrpg, Itm2b, Wsb1, Vmp1, Copz1, Cenpc1, Eif1a, Lamp2, Tusc3, Dbi, Cox7c, Itpripl2, Rpl39-ps1, Atp5po, Mex3c, Atp5f1b, Efemp1, Adamts1, Rps13, Vbp1, Ndufs2, Llph, Cttn, Sat1,
Map1lc3b, Tceal8, Btf3, Kif5b, Myl6, Rplp2, Ctsa, Rpl21, Cct5, Ubxn1, Crip2, Dhx15, Psma2, Stt3a, Gm12481, Grn, RAB1, Cops5, Sar1b, Hsp90b1, Vgll3, Cpe, Spp1, Rps12, Eif4h,
Pdlim1, Msn, Rbis, Rps27a, Ppp1ca, Uqcrc2

Down-regulated or lower (193):
3930401B19Rik, Actb, Actg1, Aldh1l2, Ank, Arhgdia, Asns, Atf5, Atp5f1a, Atp5mj, Banf1, BC094435, Bcat1, Bgn, Calu, Capzb, Ccn4, Cd248, Cdk2ap1, Col12a1, Col1a1, Col1a2, Col4a1, Col4a2, Col5a1,
Col5a2, Col5a3, Col6a1, Col6a2, Col6a3, Cpne1, Creb3l1, Crlf1, Cyba, Ddah2, Eef1a1, Eef1g, Eef2, Efemp2, Egr1, Eif3d, Eif3i, Eif4ebp1, Eno1b, Ero1a, Etfb, Fat1, Fbln2, Fbn1, Fbxo36,
Fdps, Fkbp8, Fn1, Galnt2, Gapdh, Gm10293, Gm10709, Gm13430, GM19974, Gm2710, Gm4076, Gm6402, Gm6756, Gm6788, Gm8225, Gnl2, Gnl3, Gpi1, Gsk3a, H19, H2ac23, Hax1, Hdac1, Hebp1, Hprt1,
Hsp90ab1, Hspd1, Hspg2, Htra1, Hyou1, Ifitm2, Igfbp5, Impdh2, Kdelr2, Ldha, Lgals1, LOC100044627, LOC100048552, LOC100503721, Lox, Loxl1, Loxl2, Lrrc17, Lsp1, Ltbp2, Mlf2, Naca, Ndrg4, Npm1, Nuak1,
P4hb, Pabpn1, Pcna, Pcolce, Pdia6, Pgam1, Pgk1, Pgls, Phgdh, Pip4p2, Plp2, Ppia, Ppib, Ppp2r1a, Prmt1, Psma4, Psmc5, Ptbp1, Ptges3, Ptma, Ptms, Pxdc1, Rack1, Rexo2, Rhoj,
Rhoq, Rnf149, Rpl10, Rpl10a, Rpl15, Rpl17-ps10, Rpl19, Rpl23, Rpl26, Rpl28, Rpl3, Rpl31-ps12, Rpl32, Rpl35, Rpl35a, Rpl36, Rpl38, Rpl4, Rpl41, Rpl5, Rpl7, Rpl7a, Rpl8, Rplp1, Rps11,
Rps14, Rps15, Rps16-ps2, Rps17, Rps18-ps6, Rps2, Rps23, Rps28, Rps5, Rps6-ps4, Rps8, Rpsa, S100a11, S1pr3, Scpep1, Serp1, Serpinf1, Set, Shisa5, Slc3a2, Snai2, Spats2, Srm, Sumo2, Tff1,
Tfg, Tgfb3, Thbs2, Tnfrsf12a, Tpm1, Tpm2, Tpm4, Trim28, Tspan9, Tuba1b, Tubb5, Twist2, Txndc5, Ubb-ps, Uba52, Uqcrc1, Zdhhc12, Zfp275
